# Silybin-B

Organism: Homo sapiens
Source: Enrichr library LINCS L1000 Chem Pert Consensus Sigs
Set type: genes differentially expressed after treatment with a drug or compound
Resource: https://maayanlab.cloud/sigcom-lincs/#/Download

Up-regulated or higher (249):
ABCC4, ABCE1, ACSL1, ACTA2, ACTB, ACTG2, ACTN1, ACTN4, ADARB1, AKT3, ALOX5AP, ANGPT1, ANK3, ANOS1, ANXA1, ANXA3, APMAP, APOBEC3B, ARL6IP5, ASNS, ATP8A1, AUTS2, BAD, BCAS3, BCL2A1,
BEX3, BEX4, BHLHE41, BPI, BTBD3, C5AR1, CASD1, CBS, CD59, CDH1, CEACAM8, CHIC2, CHST2, CKAP4, CLC, CLDN8, CLEC7A, CNOT3, COBLL1, COL4A3, COL4A5, COTL1, CREB1, CRISP3, CRYAB,
CST7, CSTA, CTPS1, CXCL9, CYBB, DAB2, DCT, DDX3Y, DENND1B, DHCR7, DHRS2, DLC1, DLD, DMXL2, DSP, DSTN, DUSP11, DYNC1LI2, EAPP, EFNB2, EIF1AY, ELF5, ENC1, ENPP4, EPCAM,
ESRP2, EXPH5, FABP7, FARP1, FBP1, FCER1A, FCMR, FCN1, FEN1, FGR, FKBP1A, FLNA, FLRT3, FOXG1, FZD1, GNAS, GPNMB, GRAMD2B, GSDME, GSTT1, GUCY1A1, HACD1, HEY1, HMGCS2, HNMT,
HOPX, HS3ST1, HSD17B2, IDH3B, IFNAR1, IFRD2, IL2RG, IL7R, INHBA, ITGAM, ITPKB, KCNJ16, KCNN2, KDELR3, KDM5D, KRT18, KRT19, KRT7, LCP1, LIMCH1, LMNA, LSP1, LTF, LUM, LXN,
LYN, MACF1, MANSC1, MAP3K5, MAP7, MARCKS, MBP, MEST, MGAM, MMP8, MOXD1, MSMB, MYH11, MYH9, MYLK, NEBL, NFASC, NKX3-1, NOP56, NOX4, NR1D2, NR2F1, NRP1, NTRK2, NUAK1,
NVL, NXT1, OGFRL1, OLR1, OXR1, OXTR, P2RY13, PAX6, PCNA, PCOLCE2, PCYOX1, PDE4DIP, PDGFC, PDLIM3, PDZK1, PER3, PFKL, PHACTR2, PILRB, PLAT, PLCB4, PLEKHB1, PLPP2, PLXNC1, PMP22,
PNPLA6, POSTN, PPARG, PPFIBP2, PPM1H, PPP1R9A, PRG2, PRKAR2B, PRKCA, PSCA, PTER, PTPRN2, QDPR, RABGAP1L, RELB, RFTN1, RHOBTB1, RHOBTB3, RIN2, RPS4Y1, RRBP1, SAMSN1, SC5D, SDC4, SFTPA2,
SLC14A1, SLC47A1, SLC4A4, SLC7A5, SLCO4C1, SNRPB, SNX5, SORL1, SORT1, SPARC, SPINT2, SPOCK2, SQLE, STUB1, SUMO3, TACSTD2, TADA3, TAGLN, TAGLN2, TARP, TCF21, TCN1, TESC, TFRC, TGFB1,
THBS1, THBS2, TIMM9, TJP2, TLR4, TM9SF3, TMEM158, TMEM230, TNFSF4, TNIK, TPCN1, TREM1, TRIP6, TRMT5, TRPS1, TTC3, TUFT1, TYMS, UBE2M, USP9Y, VLDLR, VOPP1, ZNF274, ZNF331

Down-regulated or lower (246):
ASMTL, NAT1, NPY1R, KIAA0040, MT1HL1, STEAP1, SCGB1D2, RPL39L, TGFBR2, GJA1, SLC30A1, TSPAN7, OSR2, SERPINB4, DCPH1, PTPRG, GPA33, CD93, NRN1, CXCL8, MT1M, SERPINB1, ISYNA1, USP9X, STC1,
ACKR3, LRRC41, PTGES, DEFB4A, SLC35G2, ITM2C, CALCOCO2, PTGER3, DMBT1, CEACAM6, REG3A, C4BPA, GLUL, MEOX1, ORM1, WFDC2, ERGIC3, LPAR2, NPTX2, SYT1, CLDN1, RBP1, MAB21L2, PLA2G2A, PRPH,
IFITM1, TMSB15A, CSNK2A2, PSAT1, CPT1A, ITPR3, ASS1, FXR1, CTTN, CRABP2, MT1E, DEFA6, OXA1L, CYP26B1, LRP4, GPX7, CHN1, ALDH1A2, CALCA, COL15A1, KLK8, LCN2, LMO2, COL14A1, EMP3,
FOXO1, CHI3L1, FGB, CXCL6, SFN, CCND1, IGFBP5, RAI2, FGG, SERPINB9, PDZK1IP1, F13A1, IFITM2, CAV2, OLFML3, HAT1, ESR1, RAPGEF5, HOXC6, REG1B, MTUS1, CXCL1, PENK, FGFR1, SST,
EZR, MSLN, SP3, OLFM4, CXCL5, CXCL2, NR0B1, HMOX1, MFAP4, CHSY1, MAGED2, LSM5, SERPINA3, CYBRD1, CARHSP1, NMU, EMP2, PRKAR1A, MT2A, CLU, UBE2G1, SRGN, IFI27, NR3C1, CHST15,
SELE, REG1A, DNAJA3, MSX1, EDN3, DAXX, KLHDC10, CA12, SCGB2A2, TCF12, CACNA2D2, SAP30, AQP1, TPPP3, CASP10, KDM6A, MDFIC, EMP1, TWIST1, ZNF423, TAC1, MYO1B, AKR7A2, POLG2, EFNA1,
LGALS4, KLK7, DKK2, S100A7, CEACAM7, MMP3, RND1, MDK, GNAI1, ELK3, SERPINA5, JAM2, KDSR, ETNK1, IL6, SMC1A, DEFB1, PROM1, CALHM2, CD99, SPINK4, ADGRG2, CLCA1, MT1F, DCHS1,
CD200, ABHD3, MT1X, MT1H, CIAO3, UCHL1, KRT2, OLFM1, CAV1, PIGF, CPE, CST6, KRT1, NT5E, CDKN2C, ZG16, SPP1, RAMP1, ISG20, CDIPT, PLSCR4, SEM1, EPHB2, LBP, VAMP1,
MT1G, SGCB, PRKCB, FCGRT, FGFR2, CCL20, CFB, IGFBP2, SYBU, CFD, FLRT2, DEFA5, SULT1A1, MAFB, CEBPB, CEACAM5, PUDP, ELOVL5, AKR1C3, F2RL1, PCCA, SOX17, FRZB, RARRES1, SERPINB3,
CXCL3, ADIRF, S100A9, SPRR2B, SLC6A14, IFI6, AKR1B10, BIRC3, ST6GAL1, MUC4, TFPI2, S100A14, CRIP1, KLK10, L1TD1, SPARCL1, EVA1B, PI3, ISLR, PCSK5, IRS1
